Set: CPC017 ASC 24H-trichostatin a-10.0
Species: Homo sapiens
Database: Enrichr library LINCS L1000 Chem Pert
Set type: genes differentially expressed after treatment with a drug or compound
Resource: https://clue.io/

Up-regulated or higher (205):
ABCD1, ACAT2, ACOT9, ADCY9, AGFG1, AGPAT1, AHNAK, AK2, AKT1, ALDH3A1, ALDH7A1, ALMS1, ALPI, ANGPTL2, ANXA11, ANXA9, AOX1, AP1M2, APAF1, APBB2, APLNR, APMAP, APOE, AQP1, ARF3,
ARG2, ARHGAP11A, ARHGAP33, ARHGAP35, ARHGAP6, ARID1A, ARID5B, ARL4C, ARNT, ARRB2, ASS1, ATF1, ATF7IP, ATMIN, ATP6V0A2, ATXN1, ATXN2L, BAP1, BCL7B, BCL7C, BHMT2, BICC1, BMP15, C1QA, C1QB,
C6orf62, C9ORF38, CA12, CACNA1D, CACNA1I, CALM1, CAMK2B, CARMIL1, CASKIN2, CBX1, CCDC22, CCNA1, CCND2, CDC14B, CDC25A, CDK10, CDKN2D, CDV3, CHCHD7, CLDN7, CLEC16A, CLP1, CMPK1, CNOT4, COL1A1,
COPS7B, COPS8, CORO1A, CPNE3, CREBL2, CRLF3, CRYGC, CST8, CTAG2, CTNNA1, CYP27A1, DAG1, DHRS12, DHRS7, DHRS9, DKK3, DNAJC15, DNASE1L3, DNPH1, DPT, DPY19L2P2, DR1, DRD3, DRG1, EI24,
EMC7, EN1, ENPP1, EPB41L1, EPS8L1, ERN1, FAM117A, FAM50B, FAS, FBL, FBXO24, FCER1G, FCGR2C, FCN1, FGF12, FKBP3, FKBP6, FLAD1, FMO2, FOXC2, GALR2, GAR1, GHR, GLIPR1, GNAS,
GOLGA1, GOLGB1, GRIN1, GRK6, GSC2, GSTA4, GTF2E2, HAB1, HERC6, HLA-DRA, HLTF, HMOX2, HNRNPH2, HNRNPH3, HNRNPL, HOXA11, HSPH1, HUNK, HUS1, IGHA1, IGHM, IL6ST, INPP1, IPO13, IQGAP1,
ITCH, ITGA8, KCNK10, KDM6A, KIF18B, KIR3DL1, KLF3, KLF9, KNOP1, KRIT1, LDLRAP1, MAP3K4, MELK, MFF, MIF, MINDY1, MTERF3, MTF2, NAXD, NFIB, NFKB2, NOTCH1, NSUN6, NT5DC2, NUDCD3,
NUDT21, NUP62, PHKB, PLEKHJ1, PLXND1, PNP, PPP1R3D, PROS1, PSME2, PTK2B, PTPRF, RAB3GAP2, RAD50, RASA1, RETREG2, SIRAL2, SLC14A2, SLC25A4, SLC35F6, SMC1A, SPAG7, TAF1A, TAF9B, TCP10L3, TEDC2,
TMEM230, TNFRSF4, TOR1A, UGGT1, ZNF586

Down-regulated or lower (252):
COA1, EYA2, ZNF10, CASKIN2, DICER1, DMAC2L, ADSL, BFAR, NRXN1, CLN3, ASGR1, JPT2, BPHL, ID4, IGFBP1, TCF12, SH3BP5, TCERG1, NUP133, BAD, CALY, CLEC4M, FASTKD1, MFSD1, KNG1,
DPYSL4, NPRL3, DDX49, PAK4, POLD4, CPA2, OGT, BRD4, PTGDR, AURKA, DENR, AGER, C6orf62, SHB, CCDC81, CD81, CD247, BABAM2, ZXDC, FAM131B, CHRNG, APRT, IFT81, EIF5B, STAT5B,
LINC01565, ATP2A3, EIF4G1, H3C8, TMEM258, CDC14B, MMP1, CCKAR, AUP1, CFLAR, SNHG20, BTNL2, NAV2, PPP2R5D, ATP6V1E1, PPAN, ZWILCH, HLA-DMA, IQGAP1, BTBD3, DCK, ATP6V0E1, BUB1, HPCAL4, DDX43,
ZNF821, ARHGAP25, PPP1CA, SLF2, IL1A, AKR1A1, CTSE, DSP, TOX4, BBS10, ASPN, NPHP4, C2, GNAO1, ARB2A, KIFC3, BMP4, ALX3, PDZK1, ADD3, PREPL, ALMS1, RITA1, CCT8L2, FZD1,
EPRS1, ZSCAN18, ACVR1, KRT4, FASTKD2, EP300, TOP2A, DYNC1LI2, TBL1Y, GLOD4, CXXC1, ING1, CR2, UTP25, HOXA6, ADCY2, INF2, TBC1D16, BHLHE40, BICD2, CAPZB, CAMK2G, DAXX, ATRX, EPHB1,
IL6, MEP1A, BAZ2A, ADAMTS6, CEP76, CLU, ELP1, DNAH9, NRF1, CEP43, ALG12, ARL3, APOC4, FAM53B, DYNC2LI1, ATXN3, BLCAP, GABPA, MVB12B, KNL1, ZC2HC1C, NPBWR2, ARL4A, VENTXP1, HSD17B11,
ITPR3, DUSP4, ERGIC3, C1orf56, IKBKB, BMP3, CHD7, RECK, PMM2, RNMT, DPYSL3, NPRL2, MNAT1, ATRAID, CD52, ELK4, IGFBP2, IFNA14, PSTPIP1, APC2, ARHGAP33, CCZ1, MYL9, GINS1, ANKRD2,
ZSCAN2, MMP2, KLC2, RFX5, PRKAR1B, ABCC6, DGCR6L, COX7C, AASDHPPT, ID3, FOXG1, DCAF7, DLEC1, ALOX5AP, USP14, ILK, PTH, CROCCP3, CRTC1, CYTH1, IFRD1, ASGR2, ANP32A, TUBB6, ABCF2,
ICAM3, CUL4B, GM2A, TIMM17B, GFAP, AP3S2, HDAC6, H3C3, CD40, FRMPD4, GNAT1, HOXD12, ATF4, EIF3M, APOBEC3G, EFCAB14, GLRX5, ADRB3, C2CD2, LAMP5, CA4, ADAMTS8, CYP1A1, DDX3X, HAX1,
OXSM, NUCB2, ASAP3, HINT1, NTRK2, ART3, TCF7, DUS1L, FOXM1, ATMIN, IFNA2, GABRR2, AKT3, SLC25A46, IL22RA1, FKBP1A, GJB5, ACO2, APOBEC3A, CYP2A7P1, GRM4, OR1A2, HBB, BCR, BOP1,
CAD, ANK2
